# Data Mining Paradigm Processes GSE100100 3

Organism: Mus musculus
Source: Enrichr library RNAseq Automatic GEO Signatures Mouse
Set type: genes differentially expressed between conditions of a GEO RNA-seq study

Up-regulated or higher (250):
Vasn, Sash1, Ampd3, Zrsr2-ps1, Fry, Zfp185, Capn5, Gm10033, Pof1b, Dlx3, Oxct1, Fig4, Dsc3, Gm4149, Med23, Cast, Zfp82, Lipm, Mpzl3, Dsc2, Vdr, Kmt2c, Il6ra, Ppm1b, Sprr5,
Zfp874a, Hipk4, Zfp429, Tas1r1, Zfp595, Hyls1, Fam114a1, Ablim1, 2510009E07Rik, Gas7, Cobl, Zbtb20, Map2, Mtmr1, Glcci1, Ppfibp2, Lypd5, Vps54, Prkch, Gm37601, Scel, Hsd3b2, Serpinb6c, Btbd9, Trim2,
Foxo1, Xkr4, Heg1, Flrt3, Pbx1, Ldlrad4, Prkx, Tns4, Mxd4, Cyth3, Cdk19, Gramd1c, Gm21985, Arhgef4, Sdr16c5, Aldh6a1, Xkrx, Snrk, Mycbp2, Strn, Ankrd13a, Vangl1, Kcnh1, Cobll1, Zmiz1,
Arhgef10, Plxna2, Ccdc150, Spink5, H2ac18, Tlcd3a, Or4k40, Ccser1, Larp1, Mtus1, Larp4b, Tub, Cd34, Ulk2, Kplce, AIM1, Plxdc2, Mbtd1, Ogfod1, Clip1, Srgap2, Pxk, Myo1d, Tbc1d2b, Sh3rf2,
Cd109, Reps2, Arhgef37, Trpv6, Zfp948, Pax6, Evpl, Cers3, Gm11425, Ca13, Eef2k, Gm28778, Angptl2, Rap2b, Psd4, Lrrc8a, Cul1, Gfpt1, Gm5316, Fcho2, Esrp1, Txnip, Tbc1d23, Sh3bgrl2, Rab11b-ps2,
Plekhg1, Nipal1, Gab1, Chd7, Fam53b, Cldn1, GM21962, Gm16425, Fan1, Crebrf, Smarcad1, Vps41, Fnip2, Grhl1, Usp8, Gm3500, Mtm1, Fhip1a, Gm1866, Gm10175, Tenm2, Rab11fip1, Igf2bp2, Mfap3l, Arhgef7,
Il22ra1, Gm9836, Ttn, Muc15, Gm12978, Golgb1, Slco3a1, Osmr, AA986860, Gm6483, Tex15, Pcdh1, Fmnl2, Dusp22, Dapk1, Tmc5, Arhgap29, Crebl2, Cep68, Dsp, Ranbp6, GM17555, Gm37486, Ccnjl, Cat,
Zbtb39, Ppl, Gask1a, Insyn2a, Kazn, 1700010B08Rik, Rapgef2, Slc10a6, Zfp729b, Ankrd12, Ppif, Ltb4r1, Sulf2, Nme4, Afap1l2, Rnf144b, 2210017I01Rik, Iqgap1, Kprp, Strbp, Tchh, Trp53inp1, Duox1, Plat, Snapin,
Stxbp5, Adgrf4, Gm6485, Myo6, Abca12, Opcml, Tuft1, Nek4, Tspan5, Slc16a7, 6430548M08Rik, Srgap1, Bach2, Arfgef2, Zbed6, Dsg1a, Dlx6, Ube2j1, Naaladl2, Lrp4, Fndc9, Zfp677, Syne2, Fbxl20, Pdlim2,
Osbpl5, Fer1l5, Gm14400, Rsbn1l, Phlpp1, Klf11, Crybg3, Ptgr3, Map3k4, Zbtb44, Fmn1, Scn2a, Zfp458, Fras1, Zfp788, Hnrnpul2, Tiam1, Pcdhga4, Zfp169, Cdkn1b, Zfp994, Pde7b, Gm42785, Phkb, Chl1

Down-regulated or lower (250):
Gm7008, Mlana, Tram1, H2-T27, Hmox1, Twist2, Dio3, Plaur, Rgs16, Hgh1, Exoc3l4, S100a7a, 1110065P20Rik, Eral1, Snapc2, Scyl1, Cd320, Tnfrsf12a, Wnt7a, Ptx3, Atp5mc2, Fgd3, Rin1, Mcrip2, Tlr2,
Mcm3, Lsm2, Etv4, Fhl3, Dact3, Sbsn, Hmga1b, Csf1, Hrk, Psma4, Fkrp, Upk3bl, Nrn1, RP23-220F20.2, Nfkbia, Tgfb1, Chrnb1, Slc35h1, GM20503, Hps6, Cpt1a, Ca6, Cxcl1, Ier5, Serpinb9e,
Gm14681, Fads3, Maff, Hoxa10, Snu13, Dynlt1f, Slc2a1, Tpst2, Sapcd2, Acaa1a, Map1s, Gm14434, Mlf1, Pex5, Pqbp1, Chka, H2bc24, Gm10110, Ptges3l, Sox15, Lamb3, Herpud1, H2aj, Sox12, Cntn2,
Gm9843, Krt10, Rpl41, Gm5921, Cbx7, Dnajc15, Pla1a, Akr1c18, Bcl2l15, Tmem238, Snai3, Prl2c3, Lratd2, Lap3, Ocel1, Plod3, Gm6136, TAZ, Cebpb, Arf1, Nes, Pla2g4e, Pxdc1, Il1a, Slc39a13,
Lgmn, Gm43064, Mid1ip1, Krt79, GM9817, Gm10406, Aldh16a1, Fgfbp1, Slc27a6, Krt18, Gsta1, Grwd1, Tll1, H2ac8, Tm4sf1, Ngf, Znrf1, Pkmyt1, Txndc5, AI846148, Mrto4, H1f10, Thoc3, Kifc5b, Tbl3,
Serhl, Rab3ip, Eef1e1, Phldb1, Srrt, Arf5, Scand1, Gmpr2, Atp1b1, Terf2ip, Nr4a1, Ccn1, Krt1, Lrrc24, Bcl3, Ddt, Ptgds, Chtf18, Gm7867, BC037034, Arhgdia, Sprr4, Gm12696, Cavin3, Porcn,
Tmem158, Tprg1, Itga5, Tiparp, Samd4b, Pold1, Phlda1, Sec13, Zfp771, Mospd3, Serpine1, Msmo1, Nfkbid, Tmem229a, Etfb, Hspa4, Selenof, Galnt17, Fscn1, Gm10182, Elp1, Entr1, Nrarp, Rpl9-ps7, Fosl1,
Dctpp1, Psapl1, Med28, Gm5148, Chpf, Sart1, Gmnn, Ppm1j, Snrpn, Emp3, Aars2, Fgfbp3, Gm7993, Gm13328, Csf3, Aldh3a2, Dohh, Echdc3, Aacs, Cldn3, Rsph3a, Prnp, Gadd45b, Icam1, Gadd45g,
Rps7-ps3, Med30, Rpl17-ps9, AC139131.1, Pdgfb, Itga3, Vps37b, Il23a, Col18a1, Nubp1, Unc45a, Rps29, Wnt10a, Comtd1, Dok3, Msantd4, Gcdh, Dok1, Zfp513, Lyrm2, Tent5b, Rpl10a-ps1, Tmed4, Chmp1a, Gm9013,
Atg12, Jund, Zfp57, Ccnb2, Cnn1, Bst2, Mal, Mocs3, Nipsnap3b, Plau, Hpgd, Naca, Loxl3, Zc3h12a, Acp1, Flywch1, Slc25a25, Sqstm1, Etf1, H2-Q4, Lif, Adam11, Polr2m, Uap1l1, Gm14388

Study: GSE100100
